megestrol-6667
Homo sapiens, Harmonizome dataset CMAP Signatures of Differentially Expressed Genes for Small Molecules

Set type: small molecule perturbation
Association: gene-small molecule associations by differential expression of gene following small molecule perturbation
Measurement: gene expression by microarray

Increased expression (96):
MAPK11, SIRT4, ADGRB2, ATP6V0A2, PTGER3, PLEKHA1, PTGDS, GPR15, ETV6, HROB, OR7C1, ANGPTL4, RB1, PCDHB3, ESR1, CACFD1, ZHX3, HNF1B, GABBR1, MYO9B, KCNMA1, TADA3, ENOX1, SLC10A2, NDOR1,
HOMER3, AKAP6, ZSCAN2, EGR1, KLHL22, AURKC, PDE4B, CCDC181, HLA-DQA1, CORO1A, MORC1, MORN1, STAT2, PATZ1, CACYBP, EDN3, RNF122, THAP3, DAAM2, LILRB3, ETV1, EPHB1, LOXL3, PCDH9, OR3A3,
TBX1, SPATA2L, BCL2L10, COBL, DTNB, NCALD, LMTK2, SORBS1, MDM2, ABL2, ALDOB, APOD, COMMD4, TAS2R1, BTRC, GH1, XRCC6, EED, BAZ2B, CACNB1, PCP4, NPY2R, OGFR, DCSTAMP, ICOSLG,
FGF1, ZNF74, PAOX, PDE3B, FRMD8, DTNA, CYP4F12, SPTBN1, DGCR6L, PDGFA, SYDE1, PCNX1, SLC30A5, REPS1, ZNF516, TTLL4, ARHGEF17, FOXO4, P2RY13, PRMT2, NFKBIL1

Decreased expression (98):
NT5M, ZNF747, SGK2, CCP110, TM6SF1, SEC61A2, ARHGEF26, MAP1S, CNGA1, TINAGL1, SLC68A1, SCN1B, BTF3P11, SUGCT, CXCL3, SETBP1, KIRREL1, PDE6B, CUZD1, PPP1R2C, TSNAXIP1, ARID3B, TRPV1, CD82, CD101,
C6orf47, ABCG2, PRKACG, ZNF141, SLC9A2, SMR3A, LY6G6C, PLEKHB1, IQSEC2, RNF126P1, INO80D, GRAMD1C, FAM53B, GNG7, MEGF8, HOMER2, CNGB3, ADAM23, SLC5A5, HOXC10, PLEKHO1, WDR33, TRMT9B, SYNPO, TNFRSF13B,
ATP8B2, SPINK5, CASZ1, SCG5, P2RY6, MGP, RUSC2, WDR91, RPS17P5, MEIS1, LOC257152, GSTCD, DRC4, ALPK1, BTBD8, DNAH7, FBRS, TMEM156, ANKRD36, WFDC2, SPTBN2, TIAM2, RGCC, LYPD3, GTF3C5,
KIF13B, OR2F1, GNG4, FLJ21369, LPAR4, H1-3, ARHGEF28, PACS1, OPA3, THBS3, SMPDL3B, PRSS22, SLC3A1, SCN8A, STAG3L4, HOXA1, CENPO, ITGB7, ZNF219, ANXA2P3, FBXL7, LSM14B, SLC9A1
